Gene set: CRCGN015_MCF10A_48H:L20
Species: Homo sapiens
Database: Harmonizome dataset Carcinogenome Chemical Perturbation Carcinogenicity Signatures
Description: 3,3'-dichlorobenzidine 32.26 um perturbation at 48 h in MCF10A (Carcinogenome)
Set type: small molecule perturbation
Association: gene-small molecule perturbation associations by differential expression of gene following small molecule perturbation
Measurement: gene expression by L1000 assay

Increased expression (6):
IPO13, GATA3, CDPF1, SOCS2, IL1A, ZNF217

Decreased expression (11):
EZH2 VPS28 PSMD10 RAB4A HSPA1A CCNB2 BCCIP SYCP2 COG4 LSM6 MELK
